# Restrictive identifies criteria shrna autophagy, PMC5807552 (Table1)

Organism: Homo sapiens
Source: Enrichr library Table Mining of CRISPR Studies
Set type: hits from tables of published CRISPR screens

Genes (9):
ATG7, TSG101, NEDD8, ATG16L1, BIRC6, ATG9A, ATG12, SQSTM1, RB1CC1

Study: PMC5807552
